TRAF6
Homo sapiens, Harmonizome dataset CM4AI KOLF21J CRISPRi Gene Perturbation Atlas

TNF receptor-associated factor 6, E3 ubiquitin protein ligase. The protein encoded by this gene is a member of the TNF receptor associated factor (TRAF) protein family. TRAF proteins are associated with, and mediate signal transduction from, members of the TNF receptor superfamily. This protein mediates signaling from members of the TNF receptor superfamily as well as the Toll/IL-1 family. Signals from receptors such as CD40, TNFSF11/RANCE and IL-1 have been shown to be mediated by this protein. This protein also interacts with various protein kinases including IRAK1/IRAK, SRC and PKCzeta, which provides a link between distinct signaling pathways. This protein functions as a signal transducer in the NF-kappaB pathway that activates IkappaB kinase (IKK) in response to proinflammatory cytokines. The interaction of this protein with UBE2N/UBC13, and UBE2V1/UEV1A, which are ubiquitin conjugating enzymes catalyzing the formation of polyubiquitin chains, has been found to be required for IKK activation by this protein. This protein also interacts with the transforming growth factor (TGF) beta receptor complex and is required for Smad-independent activation of the JNK and p38 kinases. This protein has an amino terminal RING domain which is followed by four zinc-finger motifs, a central coiled-coil region and a highly conserved carboxyl terminal domain, known as the TRAF-C domain. Two alternatively spliced transcript variants, encoding an identical protein, have been reported. [provided by RefSeq, Feb 2012] (NCBI Entrez Gene Database, 7189)

Set type: gene perturbation
Association: gene-gene perturbation associations by differential expression of gene A following perturbation of gene B
Measurement: gene expression by RNA-seq

Increased expression (241):
ZNF98, ASB9, SVOP, CD80, ASAH2, ISM2, LCP2, IL1B, PNPLA1, MMP3, PIWIL3, PSKH2, ROM1, NUTM2A, NPIPB9, ECM1, GNG8, GPR68, STING1, GMNC, CCDC177, ITGA11, ANKRD42-DT, C4orf54, OR10A2,
GAD2, TNFSF15, DDO, PODN, KRT26, UNC13C, THRSP, PCDHB9, SPINK6, SLC26A1, NPAP1, CEMP1, EVPL, PRSS36, PDZD9, DPPA3, CHL1, CLEC5A, TTLL8, PCDHB1, CRX, RXRG, ADAT3, SMIM5, COL15A1,
LRRC63, OXT, ATOH1, ASB10, HBA1, AIPL1, CABS1, FOLR1, CFHR1, WASL-DT, BCL11A, PNLIPRP1, HTRA4, ADRB3, TREX2, OR9H1, RDH8, TSPAN1, C3AR1, KIAA0040, SMIM40, AKAIN1, CFAP73, EZHIP, UBE2L5,
TMEM270, SPEM2, ODAPH, RTL9, IMPG1, SDR16C5, NPIPB8, PRB4, REG4, KLHL38, FLG, PLCXD3, ARHGDIB, NTRK1, SBK3, IRF5, PANX3, FCER2, LRRC72, HAL, C7, SASH3, CCR3, MYH13, ADGRG1,
CATSPER3, CFHR4, NR2F2, ITGAX, CT55, OR56A3, EDN2, TESPA1, PKHD1L1, DUOX2, UGT2B15, TIGD3, NOG, MR1, FRS3, HTR2A, OR9Q1, TIGIT, APOF, PCDHGB5, TMEM132D, KCNK3, PRKD2, IL21R, OR5B2,
SLC38A3, ALDH3A1, IGIP, KCNA7, C22orf31, SYT5, STRC, SCRIB, ANKRD20A1, SLC32A1, TMEM204, TRIM50, C2CD4B, BAHCC1, COX7B2, VWA7, PNLIPRP3, PRSS57, CHAD, IL17D, GALNT5, PSMA8, ALLC, MSLN, TGM6,
KCNH3, GPR17, OR5A2, FGF10, CHRM4, DUOXA1, TMEM278, OLFML1, GAMT, VMA21, MAPK3, CEP250, RAB3A, ELF2, IRS1, WLS, GPSM3, ZSWIM4, PHLPP1, RIPK1, TMEM254, GXYLT2, PLCB4, CHST13, RGP1,
AUH, NUSAP1, CDC45, BAG3, KLHDC8A, RETREG1, TGFBR2, SUCLG1, GAD1, ATG13, MAP3K14, GGA2, MXD1, TNFRSF6B, ADA2, MTLN, YJU2B, CPXM1, COPG2, TBC1D31, RASD1, TEX29, TMEM238L, SYP, CDH9,
LGSN, C10orf90, ART4, C11orf96, NWD1, ZDHHC14, DIMT1, SEC14L6, MOSMO, MAP2K6, ASCC2, ZNF737, LRBA, FXYD1, TMEM130, ZNF488, SEC14L4, TELO2, AQP11, CCDC157, GPHN, SAXO6, GPR173, ATP5MJ, ZNHIT1,
IGF2BP3, MICU1, PRC1, ALX3, SCAMP5, MEI1, SMIM11, GABPA, MRGBP, VASH2, NMT1, FAM110C, VKORC1L1, TNFRSF11B, SAMD14, DBNL

Decreased expression (137):
LECT2, KCNAB3, LRRC3, HJV, ABCB1, AKAP14, TNS1-AS1, PRSS50, TMPRSS7, SPDYE2B, CHADL, SLCO1C1, FPR1, AGBL1, KCNH6, GPBAR1, CARNS1, SP100, CXCL13, OGFOD2, MYEOV, CNTN6, TBX20, LTC4S, MS4A6E,
IFIT1, MBLAC1, KCNJ8, ASB12, EPCIP, TRPV5, NPFF, BLNK, MOGAT3, SERPIND1, HIGD1C, ZNF703, GABRR2, SMIM10, DND1, THSD8, ADAP1, SPATS1, APOH, ZNRD2, A4GALT, BEST1, GHRL, CNDP1, SLC26A8,
FUS, TMEM39B, PABIR3, LRRC19, NR5A2, VPS13D, FNIP1, KLKB1, MAFF, VAV2, OXCT2, CYP4Z1, HPCA, TSKU, MMS19, ZFAND2A, ADGRB1, RAMAC, DIS3, RPL12, PTGES3, MRPS24, ITLN2, POU6F2, THAP3,
LXN, CIP2A, SLC35A4, NEDD1, RIGI, KDM6A, RPP30, SLCO5A1, DPEP3, SERPINB4, CRABP1, LINGO1, UBXN11, RPS14, ZNF573, LTBP2, PROC, CYP2A13, SHISA7, STK31, ACRBP, OLFM3, HSBP1, TAMALIN, TECPR2,
RALY, TIMELESS, NRM, DNAJC19, BSG, RALB, MRPL34, TMEM39A, FRY, MID2, EIF4H, ECPAS, CACNG7, SLC25A10, SULT2B1, MRPL15, RPL11, ERCC6, OPA3, HPSE, UQCC3, EBF4, MCRIP2, RNF24, EID1,
TRAF7, MEGF10, LARGE2, DKKL1, DVL1, RPL9, ARHGAP1, EIF4E2, COPS5, INTS15, SH3BP5, RBM15
